Gene list: BRD-K30849099_-666_A549_24.0_h_10.0_um
Species: Homo sapiens
Database: Harmonizome dataset LINCS L1000 CMAP Signatures of Differentially Expressed Genes for Small Molecules
Set type: small molecule perturbation
Association: gene-small molecule associations by differential expression of gene following small molecule perturbation
Measurement: gene expression by L1000 assay

Increased expression (84):
CPE, DNM1L, PODXL, NR4A2, COL9A2, DST, ANXA3, SERPINB2, PRKCQ, 1060P11.3, FOSL1, CCNB2, TYRP1, AHSG, USP1, NPC1, HLA-DQA1, S100A2, KRT17, ARPP19, SQLE, SLC25A4, G0S2, CX3CR1, PTGS1,
CSRP2, GATA3, MT1E, MT1HL1, EREG, SAMD4A, CXCL2, LAMB3, ITM2A, KRAS, PRKCI, MT1X, H2BC12, CFB, MT1H, CD74, IFRD2, CRIM1, PLXNA1, GPRC5B, HDAC9, C6orf62, CXCL3, SFN, FNBP1,
ARG2, KRT15, TRPS1, H2BC5, EBNA1BP2, PRPF40A, WWP1, PHLDA1, CAV1, KRT23, S100A13, TIGAR, HLA-DQB1, MT1F, CCL20, PRPF4, PIP, CYCS, CD9, KRT5, RRAS2, TMEM158, MMP10, IRS1, KRT14,
CELSR2, HIC2, PLEKHB2, MTSS1, NACC2, GMPR, ERBB4, PLEKHM1, SCGB2A1

Decreased expression (82):
- ABCG2 (ATP binding cassette subfamily G member 2 (JR blood group))
- ADH5 (alcohol dehydrogenase 5 (class III), chi polypeptide)
- AKAP12 (A-kinase anchoring protein 12)
- AKR1B10 (aldo-keto reductase family 1 member B10)
- AKR1C3 (aldo-keto reductase family 1 member C3)
- ALDH1A1 (aldehyde dehydrogenase 1 family member A1)
- ALDH3A1 (aldehyde dehydrogenase 3 family member A1)
- ALOX5 (arachidonate 5-lipoxygenase)
- ANK3 (ankyrin 3)
- BACE2 (beta-secretase 2)
- CDH2 (cadherin 2)
- CDK1 (cyclin dependent kinase 1)
- CDKN1C (cyclin dependent kinase inhibitor 1C)
- CEACAM6 (CEA cell adhesion molecule 6)
- COL10A1 (collagen type X alpha 1 chain)
- COL9A3 (collagen type IX alpha 3 chain)
- CPS1 (carbamoyl-phosphate synthase 1)
- CRIP1 (cysteine rich protein 1)
- CYB5A (cytochrome b5 type A)
- CYP1B1 (cytochrome P450 family 1 subfamily B member 1)
- CYP4F3 (cytochrome P450 family 4 subfamily F member 3)
- DAPK1 (death associated protein kinase 1)
- DSE (dermatan sulfate epimerase)
- ECHDC2 (enoyl-CoA hydratase domain containing 2)
- EPHA3 (EPH receptor A3)
- FABP7 (fatty acid binding protein 7)
- FGFR4 (fibroblast growth factor receptor 4)
- FIS1 (fission, mitochondrial 1)
- GATM (glycine amidinotransferase)
- GOLM1 (golgi membrane protein 1)
- GSTA4 (glutathione S-transferase alpha 4)
- HAPLN1 (hyaluronan and proteoglycan link protein 1)
- HOXC6 (homeobox C6)
- HS3ST1 (heparan sulfate-glucosamine 3-sulfotransferase 1)
- IGFBP2 (insulin like growth factor binding protein 2)
- IGFBP4 (insulin like growth factor binding protein 4)
- IMPA2 (inositol monophosphatase 2)
- ISLR (immunoglobulin superfamily containing leucine rich repeat)
- ITGBL1 (integrin subunit beta like 1)
- JAM3 (junctional adhesion molecule 3)
- KLHL9 (kelch like family member 9)
- LAMB1 (laminin subunit beta 1)
- LXN (latexin)
- MGP (matrix Gla protein)
- MLLT11 (MLLT11 transcription factor 7 cofactor)
- MMP11 (matrix metallopeptidase 11)
- NEFL (neurofilament light chain)
- NET1 (neuroepithelial cell transforming 1)
- OLFML2A (olfactomedin like 2A)
- PDIA3 (protein disulfide isomerase family A member 3)
- PGD (phosphogluconate dehydrogenase)
- PLOD2 (procollagen-lysine,2-oxoglutarate 5-dioxygenase 2)
- PON3 (paraoxonase 3)
- PPA2 (inorganic pyrophosphatase 2)
- RAB31 (RAB31, member RAS oncogene family)
- RAP1GAP (RAP1 GTPase activating protein)
- RGS4 (regulator of G protein signaling 4)
- RNF128 (ring finger protein 128)
- RPL36 (ribosomal protein L36)
- RPL38 (ribosomal protein L38)
- S100A8 (S100 calcium binding protein A8)
- S100P (S100 calcium binding protein P)
- SFRP4 (secreted frizzled related protein 4)
- SLC16A4 (solute carrier family 16 member 4)
- SLC47A1 (solute carrier family 47 member 1)
- SLPI (secretory leukocyte peptidase inhibitor)
- SPP1 (secreted phosphoprotein 1)
- SRGN (serglycin)
- ST3GAL5 (ST3 beta-galactoside alpha-2,3-sialyltransferase 5)
- STAT1 (signal transducer and activator of transcription 1)
- TCF4 (transcription factor 4)
- TCIM (transcriptional and immune response regulator)
- TCN1 (transcobalamin 1)
- TESC (tescalcin)
- TGFBI (transforming growth factor beta induced)
- TGM2 (transglutaminase 2)
- TP53 (tumor protein p53)
- TSKU (tsukushi, small leucine rich proteoglycan)
- UBE2A (ubiquitin conjugating enzyme E2 A)
- UBE2C (ubiquitin conjugating enzyme E2 C)
- UCHL1 (ubiquitin C-terminal hydrolase L1)
- VCAN (versican)
